# MCF7 RAMELTEON 10NM 24H

Organism: Homo sapiens
Source: Enrichr library Sciplex Drug Perturbation Signatures 2025
Set type: genes differentially expressed after treatment with a drug or compound
Resource: https://jaspar.elixir.no/

Up-regulated or higher (499):
AAK1, ABAT, ABL1, ACAP2, ACIN1, ADAMTS19, ADCY9, ADI1, AFF4, AGO2, AHCYL1, AHNAK, ANKRD11, ANKRD28, ANKRD50, ANO10, AP2A2, ARFGEF2, ARHGAP24, ARHGAP35, ARHGEF28, ARID2, ARID4B, ARIH1, ATP13A1,
ATP6V1D, ATP8A2, ATP8B1, ATXN2, ATXN7, AUTS2, BAG3, BASP1, BAZ1B, BAZ2A, BCAS3, BCAS4, BDP1, BIRC5, BIRC6, BPTF, CA12, CALU, CAMK2G, CAPN1, CASP8AP2, CC2D1A, CCDC47, CCND1, CCNI,
CD2AP, CD47, CD63, CDC27, CDC37, CDIPT, CDK12, CELF1, CELSR2, CENPE, CENPP, CEP350, CEP83, CERS6, CGGBP1, CHEK2, CHLSN, CLASRP, CLDN4, CLIP1, CLN6, CLTB, CNKSR3, CNOT1, CNOT4,
COG1, COL18A1, COX4I1, COX8A, CPNE3, CRK, CSDE1, CSRP1, CTCF, CTNND2, CTSD, CXXC5, CYFIP1, CYP1B1, DAG1, DCAF12, DCAF5, DCAF7, DCTN5, DDHD1, DDX23, DDX54, DEK, DENND5A, DGKH,
DHCR7, DHDDS, DIAPH1, DIP2C, DMWD, DNMBP, DNMT1, DNPEP, DOCK6, DOCK8, DPM2, DST, DSTYK, DTNA, DYNC1H1, EEF1D, EEIG1, EFR3A, EIF2S3, EIF3B, EIF4G1, EIF4G3, ELF3, ELOF1, ELOVL2,
EMC3, EP400, EPS15, EPS15L1, ERBB3, ERBB4, ERGIC1, ERLEC1, ERP44, ESR1, FAF2, FASN, FBXO11, FBXO34, FBXO42, FIGN, FLNA, FLNB, FNBP1, FOXK1, FREM2, FUBP3, FUT8, FXYD3, FZR1,
GABPB1, GAN, GAPDH, GAPVD1, GCN1, GLCCI1, GMDS, GNA11, GNB1, GNB2, GNGT1, GOLGB1, GPAA1, GPC6, GPD2, GPR137C, GPRC5A, GRB2, GRHL2, GSK3B, H2AZ2, HACD2, HACL2, HECTD1, HELZ,
HERC1, HERC4, HNRNPA3, HNRNPAB, HSP90AB1, HSPA8, HSPH1, IARS1, ICMT, IGFBP4, INPP4B, INSIG1, INVS, IP6K1, IQCE, ITGAV, ITGB5, JMJD1C, KANSL1, KATNBL1, KDM2A, KHDRBS1, KIAA1191, KIF14, KIF18B,
KIF20B, KIF21A, KLHL36, KMT2A, KNL1, KPNA3, KRT18, LAMA5, LAMP1, LAMP2, LARGE1, LARP1, LIN54, LMAN2, LMNB1, LMX1B, LOC112694756, LRBA, LRRC58, LY6E, LYPLAL1, MACROD2, MAP3K1, MAP4, MAPK6,
MAPKAP1, MARCHF5, MARCHF7, MARK2, MAZ, MBNL1, MCM4, MED12, MED13, MFGE8, MGLL, MICAL3, MKI67, MNAT1, MON2, MPHOSPH9, MROH1, MRPL19, MRTFB, MTREX, MYL6, MYO1B, MYO1E, MYT1, N4BP2L2,
NAA25, NAA50, NAP1L1, NARS2, NAV1, NCOA2, NCOA3, NCOA4, NCOR2, NDC1, NFE2L1, NHSL1, NHSL3, NIBAN2, NONO, NRG3, NRP1, NSD1, NT5C2, NT5C3A, NUCB2, NUP188, NUP210L, OLA1, OSBP2,
P4HB, PA2G4, PACS1, PBK, PBX3, PCDHB16, PCSK7, PDAP1, PDIA6, PERP, PHACTR2, PHPT1, PHTF1, PIGU, PIK3C2A, PIP4K2A, PKIB, PKM, PLEC, PLOD2, POC1B, POLR2B, PPDPF, PPM1E, PPP1R13B,
PPP2R2C, PPP3CA, PPP3CB, PPP6R3, PREX1, PRKAA1, PRKDC, PRPF6, PRR11, PRXL2A, PSD4, PSMA7, PSMB5, PSMB7, PSMC3, PSMD12, PSMD14, PSMD6, PSPC1, PTBP1, PTGES2, PTK2, PTMA, PTPN11, PTPN2,
PTPRG, R3HDM1, RAB10, RAB11FIP3, RAB6A, RABEP1, RAD17, RAD21, RAI1, RALGAPA1, RAN, RARA, RASSF3, RBM15, RBM47, RBMX, REPS1, RET, RFX7, RHOBTB3, RHPN2, RNF216, ROCK2, RPL14, RPL18A,
RPLP0, RPLP1, RPN1, RPN2, RPRD2, RPS17, RPS5, RPS6KB1, RSL1D1, RYK, SAE1, SAV1, SBNO1, SCAF8, SCAI, SCAMP3, SCARB1, SCCPDH, SCMH1, SDF4, SEC13, SEC16A, SEC63, SEPTIN7, SEPTIN9,
SERF2, SET, SETD2, SFTPA2, SFXN2, SFXN5, SGO2, SIK3, SIPA1L3, SLAIN2, SLC12A2, SLC16A6, SLC19A2, SLC23A1, SLC25A24, SLC39A11, SLC52A2, SLC6A14, SLC71A2, SLC7A1, SLC9A2, SMARCC2, SMC1A, SMC4, SMIM15,
SMIM44, SORT1, SPATS2, SPATS2L, SPOPL, SPPL2A, SPTBN1, SPTSSB, SQLE, SRSF4, SSH2, STC2, STRBP, TAF2, TAF4, TANC1, TASOR2, TBC1D5, TBL1X, TBL2, TET2, TEX14, TFG, TGOLN2, THEM6,
TMEM131, TMEM135, TMEM223, TMEM64, TMX4, TNPO3, TOB1, TOM1L2, TOMM40, TOP2A, TPD52L1, TPI1, TPR, TRAPPC9, TRIM33, TRIM37, TRIO, TRPS1, TSC22D2, TSPAN15, TTC28, TTC3, TUBA1B, TUBB, TUBB4B,
TXNL4A, UBA6, UBE2D2, UBE2K, UBE3C, UBL4A, UGCG, UGDH, UIMC1, USP15, USP32, USP34, VAV2, VDAC2, VKORC1L1, VMP1, VPS13A, VPS50, VPS72, WDFY3, WDR45, WDR45B, WDR62, WNK1, WWOX,
WWP1, XBP1, XIAP, XPO4, XPR1, XRCC2, YME1L1, ZBTB7A, ZCCHC14, ZCCHC7, ZFHX3, ZNF106, ZNF148, ZNF217, ZNF236, ZNF431, ZNF609, ZNF652, ZNF787, ZNF789, ZNRF1, ZNRF3, ZYG11B, ZZZ3

Down-regulated or lower (499):
ABCA3, ABHD2, ABHD3, ABI2, ABLIM1, ACBD5, ACBD6, ACTN1, ADGRG6, ADGRV1, ADIPOR2, AGO3, AIG1, AKAP8L, ALCAM, ALMS1, AMZ1, ANKS1A, ANKS1B, ANXA2, AP3B1, APBB2, APOD, APPBP2, AREG,
ARFGEF1, ARHGAP10, ARID1B, ARID4A, ARID5B, ARL15, ARL6IP6, ARMH3, ARPC2, ARSG, ASCC3, ATAD2, ATP2A2, ATP2B1, ATP5F1E, ATXN7L1, B4GALT1, BCAR3, BCAS1, BCL2, BMP7, BRD8, BRIP1, BTBD9, CA4,
CACNG4, CALCR, CAPRIN1, CASK, CCDC12, CCDC170, CCDC6, CCNT1, CD58, CD59, CD81, CDC42BPB, CDK19, CDT1, CDV3, CEP15, CEP95, CFAP44, CHD6, CHURC1, CINP, CLDN7, CLIC4, CLINT1, CLSPN,
CLU, CMC1, CNOT6L, COL4A5, COQ10B, CPSF1, CREB3L2, CRIM1, CRIP2, CSTPP1, CTNNA1, CTNND1, CTPS2, CTSB, CUX1, CYBA, CYRIB, DAAM1, DDB2, DDX27, DEGS2, DENND1B, DEPTOR, DHX15, DHX32,
DIAPH2, DIDO1, DIP2B, DIS3L2, DLG1, DLG5, DNAJC5, DPP9, DSCAM, DSPP, DSTN, DTNBP1, EEF2, EHBP1, EIF3E, EIF4A3, EIF4E, EIPR1, ELF2, ELP2, EMCN, EPB41, EPHA4, EPRS1, ERBIN,
ERO1A, ESYT1, EVL, EXOC3, EYA2, EYA3, EZR, FAM117B, FAM174B, FAM177A1, FANCC, FARS2, FBP1, FBXL17, FBXL20, FGF12, FGF13, FHIT, FNBP1L, FNDC3A, FOXP1, FRA10AC1, FZD6, GALNT6, GATA3,
GDI2, GEMIN5, GFRA1, GLI3, GLRA3, GNA14, GNB5, GPATCH2, GPATCH8, GREB1, GRIK5, GRTP1, GSE1, H1-10, H3-3B, HDGFL3, HEATR6, HECW2, HIF1A, HIVEP3, HLTF, HNRNPA1, HNRNPD, HNRNPF, HNRNPR,
HOMER1, HS3ST3A1, HS6ST1, HS6ST3, HSF1, HSP90B1, HSPA5, HSPB1, IDS, IFI27, IFI6, IFITM3, IGF1R, IGFBP5, IGSF1, IMMP2L, IPO9, IQANK1, IRF2BPL, ISG15, ITFG1, ITGA2, ITGB4, ITM2B, ITPKC,
IVD, JARID2, KANSL1L, KAZN, KCNK6, KDM3B, KDM5B, KDM6A, KDM7A, KLHL20, KRIT1, KRT8, KTN1, KYNU, LAPTM4A, LARP4B, LATS2, LCORL, LDLR, LGALS3BP, LIN7A, LITAF, LMBR1, LMNA, LONRF2,
LPGAT1, LRMDA, LRP1B, LRRC41, MACF1, MALRD1, MAP3K2, MAP3K20, MAP3K5, MAPK1IP1L, MAPK9, MARCHF6, MBTD1, MDM2, MED13L, METTL15, MGMT, MIA3, MICU1, MIDEAS, MPHOSPH10, MPHOSPH8, MPP2, MRTO4, MSI2,
MTDH, MTMR14, MUC16, MXD4, MYH9, MYO15B, MYO1D, MYO5C, MYO6, N4BP2, NAALADL2, NBEAL1, NBPF15, NCAM2, NCKAP5, NEBL, NEO1, NFX1, NFXL1, NIPBL, NOS1AP, NPEPPS, NR4A1, NRBP1, NRCAM,
NRIP1, NSD2, NTN1, NUFIP2, NUP62, NVL, OGA, ORAI2, ORC4, OS9, OSBPL1A, OSBPL2, OSBPL9, OTUD6B, PAN3, PARD3, PARD3B, PARD6B, PARN, PAWR, PBX1, PCDH7, PCED1B, PCLO, PCNP,
PCNX4, PDSS2, PDXK, PFN1, PGR, PGRMC2, PHACTR4, PHC3, PIK3CB, PIK3R1, PIP5K1A, PLEKHA5, PLEKHA6, PLOD1, PLXDC2, POTEF, PPCDC, PPIG, PPM1G, PPP2R2D, PPP2R5E, PPP6R2, PRDX5, PRKAG2, PRKCE,
PRLR, PRP4K, PSEN1, PTBP2, PTPN1, PTPN14, PTPRK, RAB31, RAB40C, RABGEF1, RABL6, RAD51B, RAP1B, RAPGEF2, RB1CC1, RBM39, RCC1, RERE, REV3L, RIN2, RMDN1, RMND5A, RMND5B, RNF13, RNF149,
RNF168, RPL10A, RPL12, RPL23A, RPL27A, RPL3, RPL34, RPL37A, RPL39, RPL4, RPL8, RPS14, RPS18, RPS21, RPS29, RPS3, RPS6, RPS6KA3, RPS6KA5, RPS8, RPS9, RREB1, RRP12, RSF1, RSRP1,
SAP30BP, SASH1, SBF2, SCUBE2, SDK1, SEC11A, SEC31A, SEMA3C, SERGEF, SERINC3, SERINC5, SERPINA3, SETDB1, SETX, SEZ6L2, SFI1, SFPQ, SGCG, SGPP1, SH3BGRL, SH3D19, SHANK2, SHROOM3, SHTN1, SIDT1,
SIK2, SLC1A5, SLC25A26, SLC39A6, SLC6A4, SLC7A2, SLC9A1, SLCO3A1, SMARCA2, SMIM14, SMYD3, SNX1, SNX2, SNX29, SNX4, SOCS4, SOS1, SOS2, SPECC1, STAT1, STAT3, STK39, STK4, STX8, SUCO,
SUMF1, SUPT16H, SYCP2, SYT1, SYT12, SYTL2, TAF1, TAF8, TAMM41, TAPBP, TASOR, TBCD, TENM3, TFDP2, TFF1, THADA, THBS1, THSD4, TIAL1, TLE1, TMEM150C, TMEM245, TMSB10, TMTC2, TNRC18,
TOP1, TOR1AIP1, TOX4, TPM4, TRA2A, TRAM1, TSC22D1, TTF1, TUG1, TUT7, TXNIP, UBE2D3, UBTF, UCK2, ULK4, UNK, UPF2, USP22, USP25, USP3, VCL, VCP, VPS13B, VSIG10, WBP1L,
WDHD1, WDR43, WSB1, WWTR1, YWHAB, YWHAZ, YY1, ZBTB20, ZC3H14, ZDHHC20, ZFAND3, ZFAND6, ZFP36L2, ZKSCAN1, ZMYM4, ZMYND8, ZNF318, ZNF37A, ZNF644, ZNF704, ZNF791, ZNRF2, ZRANB3, ZSWIM6
